esr1 21299862 mcf7 lof human gpl570 gds4065
Homo sapiens, Enrichr library TF-LOF Expression from GEO

Study: GDS4065
Set type: genes differentially expressed after knockdown, knockout, mutation or overexpression of the named gene
Resource: http://www.ncbi.nlm.nih.gov/geo/

Up-regulated or higher (666):
1561959_X_AT, 1570594_AT, 213650_AT, 217337_AT, 217451_AT, 221200_AT, 226138_S_AT, 226637_AT, 231707_AT, 234115_S_AT, 236413_AT, 238195_AT, 241753_AT, 242174_AT, 243942_AT, AA004487, AA046294, AA330389, AA688275, AA706790, AAGAB, AAMP, ABCG2, ABHD2, ABLIM1,
ACOX3, ACTR3, ACTR3BP2, ADAM17, AEBP2, AF085936, AF086073, AF088051, AF119866, AF130103, AF147347, AGFG2, AGO1, AI051185, AI076508, AI521902, AI632692, AI675308, AI702480, AI733472, AI743557, AI814053, AI821935, AI873304, AIF1L,
AK021700, AK026847, AK026981, AK074342, AK093205, AK094657, AKIRIN2, AKR1B10, AL079282, AL133110, AL137284, AL359603, AL833282, ALAS1, ALX3, ANKRD27, ANKRD9, ANKUB1, ANXA2, AP1G1, AP3B1, APMAP, APOL1, ARFIP1, ARHGAP20,
ARHGAP22-IT1, ARHGEF18, ARID3A, ARIH1, ARL17A, ARL8B, ASAH2B, ASB2, ASB6, ATP6V0A2, ATP6V1D, ATP6V1H, ATP9A, AU144918, AU147538, AU148032, AV699911, AW139113, AW161921, AW293744, AW294936, AW390231, AW451633, AW873344, AW968210,
B3GNT2, BAG3, BC008000, BC017121, BC031228, BC035864, BC036598, BC038778, BC040907, BC041327, BC041451, BC041915, BC042375, BC043167, BC043241, BCCIP, BE221394, BE467742, BE675956, BECN1, BEX2, BF439137, BF439270, BF588945, BG721022,
BMPR1B, BNIP3, BTBD19, BTLA, C11orf58, C14ORF91, C5orf47, C6, CADM1, CAGE1, CAMK2A, CAMK2D, CAMTA1, CAPN2, CASP1, CAST, CATX-1, CBLB, CCDC117, CCDC71L, CCDC85A, CCL22, CCNC, CCNF, CCNYL1,
CCPG1, CD200R1, CD84, CDC14B, CDKN1A, CEACAM5, CEACAM6, CELSR1, CENPF, CEP89, CFAP96, CHI3L1, CHKA, CHRM3, CHST15, CLN8, CLNS1A, CLXN, CMTM3, CNOT11, CNOT6L, CNOT8, CNST, COL6A1, COPS6,
COPS8, COX15, COX18, CPEB4, CSF1R, CSMD1, CTNND2, CTSL, CXCR5, CYB5R1, CYP1B1, CYSLTR1, CYSRT1, CYTH3, DCP1A, DCTN5, DDAH1, DDX24, DDX27, DENND11, DENR, DGKE, DHRS3, DIS3, DKFZP434E1119,
DKFZP547J222, DNAH3, DNPEP, DPP4, DST, DTNA, DVL3, DYM, DYNC1I2, E2F6, EIF3CL, EIF5A2, ELF4, ENPP5, ENSA, EPB41L4A, EPB41L4B, EPC1, EPSTI1, ERICH5, ERO1A, ERP44, ERVH-6, ESYT3, F11R,
FAM241A, FAM3D, FBXO30, FBXO33, FECH, FERMT2, FHL5, FKBP15, FLCN, FLJ00290, FLNA, FMO5, FNBP1L, FNDC8, FOXN3, FRMD6, FRMD8, FUCA1, FXR1, FZD5, G6PD, GABRB2, GALC, GAPVD1, GAREM2,
GAS7, GASK1B, GBA2, GCKR, GCLC, GCM1, GDI1, GFM1, GM2A, GNG12, GNL3L, GNPDA1, GNS, GOSR1, GPAT3, GPATCH2L, GPBP1, GPHB5, GPR45, GRB2, GSAP, GSK3B, GSN, GSR, GSTCD,
GTF2B, GUCY1A1, GULP1, GYPA, H2AJ, H72951, HABP4, HACL1, HAL, HBE1, HCG18, HDGFL3, HERC3, HIF1AN, HIPK1, HKDC1, HLA-A, HLA-B, HLA-F, HLA-G, HMGCR, HMOX1, HNRNPH1, HNRNPU, HPCAL1,
HPS3, HS1BP3, HSPA12B, HSPA1A, HSPA1B, HSPA4, HSPH1, IDS, IFIT1, IGF2BP3, IL4R, IL6ST, INSIG1, INSL3, IPO8, ISY1, ITGA1, ITIH3, KCNJ10, KCNQ1, KCTD2, KCTD7, KDM7A, KIAA1654, KIF13A,
KLHL9, KRAS, L25664, L3MBTL1, LAMA4, LASP1, LBR, LGALS8, LHX5, LIMD1, LINC00560, LINC00598, LINC00934, LIPG, LOC100126784, LOC100286922, LOC100287027, LOC100506171, LOC100506348, LOC100507165, LOC100507525, LOC1720, LOC283745, LOC285857, LOC339978,
LOC400620, LOC400622, LOC96610, LONP2, LRATD1, LRP11, LRRC31, LRRC52, LRRC8D, LSG1, LSP1, LYPD1, LYSMD3, LZIC, M6PR, MAP1LC3A, MAP2K3, MAP3K13, MAPK1IP1L, MAPRE3, MARCHF5, MAT2B, MATCAP1, MBD4, ME1,
ME2, MED17, MED26, MED7, METAP2, METTL14, MFAP1, MGC40069, MKRN1, MKX, MLH1, MS4A8, MSL1, MUC20, MYH10, MYH9, MYO1B, MYO5A, MYO7B, NAA35, NADK2, NAMPT, NBPF3, NBR1, NCOA3,
NCOA4, NCR2, NDEL1, NEBL, NECAP1, NEK6, NFATC1, NFATC2, NMRK1, NMT1, NNT, NOL11, NONO, NORAD, NRN1, NUP58, NWD2, OASL, OCM2, OGA, OGDHL, OR1G1, OR1Q1, OR9A1P, ORC3,
OSBP, PACSIN2, PAIP2, PALS1, PANX2, PAPOLA, PARP12, PARP6, PARVA, PATE2, PCTP, PDCD6IP, PDE5A, PDLIM5, PDP1, PDPK1, PEDS1, PER3P1, PGGT1B, PGM2L1, PHEX, PHKB, PHTF1, PHYHIPL, PIP4K2A,
PLA2G4A, PLA2G5, PLA2R1, PLAU, PLCB1, PLEKHA3, PLEKHB2, PLIN4, PLPP6, PLRG1, PMP22, PPID, PPM1B, PPM1D, PPME1, PPP2CA, PPP2R5C, PRDM4, PRKAG2, PRKCQ, PRR14, PRRG4, PRSS21, PRSS58, PSAP,
PSEN1, PSMB8, PSMC4, PTENP1, PTGFR, RAB11FIP1, RAB18, RAB7A, RABL3, RALB, RALGPS1, RAP1GAP, RAP2B, RAP2C, RAPGEF1, RBM48, RBMS1, RCOR3, RDH10, RDX, REPS1, RFTN1, RGMB, RHOU, RIGI,
RMND5A, RMP64, RNF38, RNF6, RORA, RPA2, RPAP3, RPS6, RPS6KA4, RRAGA, RRAGD, RSU1, S100A7, SAMD9, SCARA5, SCARB2, SCGB1D2, SCP2D1, SDCBP, SDCBP2, SEC23IP, SEL1L3, SEPTIN2, SEPTIN5, SFMBT1,
SFTPB, SH3RF3, SHISA2, SHISAL1, SHROOM2, SLC12A7, SLC16A6, SLC25A44, SLC43A3, SLC49A3, SLC7A11, SLC9A6, SLC9B1, SLU7, SMAP1, SMOX, SNAPC1, SNX1, SNX20, SOCS5, SOD2, SOX13, SP110, SPATA18, SPATS2L,
SPHK1, SPI1, SPIRE1, SPZ1, SQSTM1, SRGAP3, SRXN1, SSU72, ST14, STAG1, STAM2, STAT1, STK24, STK3, STK38L, STX12, STX16, STX6, SYNPO2, SYT17, SYVN1, T26531, T79640, TACC1, TACR1,
TAFA2, TAL1, TAPT1, TARDBP, TAS2R7, TBC1D9, TBX19, TES, TFEC, TFIP11, TGFBI, TGFBR2, TGM2, TGOLN2, TIGAR, TINCR, TKT, TMC8, TMEM144, TMEM151B, TMEM273, TMEM33, TMEM41A, TMPRSS11B, TMTC4,
TNFAIP3, TNFRSF10A, TNNT2, TOMM34, TOMM70, TOP1, TPM4, TPSB2, TRAF3IP2-AS1, TRAM1, TRD, TRHDE, TRIB2, TRIM24, TRIM3, TRIM50, TRIM52, TRIP12, TRNP1, TSLIG2, TUSC3, TUT7, TXNRD1, UBE2H, UBE2Q1,
UBE3A, UBQLN1, USP14, UTP3, VAT1, VCP, VEZF1, VIRMA, VPS39, VRK3, VSX1, WAPL, WASHC5, WDR1, WDR4, WDR82, WIPI1, WWC2, X75685, X93006, XPA, XRCC5, YME1L1, YTHDC1, ZBTB4,
ZDHHC8, ZKSCAN5, ZMAT3, ZNF136, ZNF24, ZNF425, ZNF436, ZNF460, ZNF558, ZNF583, ZNF675, ZNF709, ZNF800, ZNFX1, ZSWIM6, ZZEF1

Down-regulated or lower (534):
TIMM8B, CYB561A3, BMAL2, KLF14, AI991943, MYOF, NDUFA3, VPS29, NUDT7, AAMDC, MDP1, BTG1, FAIM, SDHC, ITGB3BP, COA5, BE219874, KPNA4, ELK4, RPL9, BF055144, COBL, UACA, SYNGR1, RPS20,
RAD51C, TRIP13, BC040589, BU561086, BARD1, PHF19, AW271788, OTUB1, LOC100507100, TYMS, WAC, AI768374, LOC100288911, SEMA3B, CEP78, BC030754, LOC100507025, AI253196, GSTK1, CHEK1, LOC100509635, STBD1, NAT8, FAM120AOS, UCK2,
DRAP1, BG715243, ALG8, AA703400, FCF1, FAM162A, SOBP, TFDP1, SNHG5, INSRR, AA868500, OLFM3, KIF15, TMEM64, MCFD2, AF086391, TRAK1, GPLD1, PLXDC2, AI732874, MDH1, AL833038, S100A16, RPS23, ADIPOR2,
CRIPT, BE739287, 217256_X_AT, MKI67, KIF14, CYP2E1, BF057220, PDK3, ANKS6, UBE2L3, TAF9, PARPBP, MRPL36, TMEM107, PRUNE1, PKIB, ZNF205-AS1, USP48, CCDC183, LOC402779, BC034423, SBF1, ARID2, SLC1A2, NDUFB3,
TSPAN6, MTDH, ESR1, INTS13, KCNIP1, ZMYND11, HACD1, COX6B1, GPR39, WASHC3, 241276_AT, HMCN1, SRSF6, DIO2, NCAPG2, CENPM, ATP2C2, LGALS1, CD9, TYR, PIAS3, SLC20A1, CUEDC2, SLFN13, EEF1E1,
AF085968, BG403361, GRB14, ENTREP1, GMNN, METTL16, R38642, ELP2, IER3, AK022801, AV712413, KIF2C, PFDN5, CMC2, GCSHP5, 221038_AT, NDUFB1, MIX23, NDUFB2, DYNLL1, RPL34, MREG, XIST, CKLF, HIP1,
BRIP1, LOC100507376, TPRKB, MCM3AP-AS1, AF043583, AI973041, BE502509, MRPS2, FNTB, IGFBP3, LOC654780, TMEM67, OSTC, W96237, KITLG, SIRPA, GINS2, PTTG1, POLR1H, ASPHD2, FSCN1, LOC100510542, ABHD14A, ATP5PO, BMS1P2,
CCR2, EMP2, LOC728342, CTBP2, RPS7, AA435933, GGH, 1565601_AT, BC037807, AI538880, REXO2, MRPL15, HMGB3, ROMO1, RPL36AL, GPX8, PDGFRL, TMEM126B, ANAPC16, E2F2, POLN, CATSPER2, KGD4, BF939092, RPL23,
LOC401320, IFITM10, RASEF, ADCY1, FRAS1, RNASE4, MCEE, SHISA9, SNRPD2, RPL3, BF509072, UROS, ENTPD5, TBCC, TMEM14B, LYPLAL1, STAU2, ATF7, AI038071, SPCS1, ELAPOR2, SLC5A3, TFF3, PTMA, CDC42EP4,
CRNDE, RPL36A, ESD, MSI2, GFRA1, H4C8, FGFR1OP2, LOC100288781, SKP1, TIPIN, LOC100131607, N95440, IFNA6, CSNK1G2, AF143877, AA053967, WDR6, LOC100506380, GADD45GIP1, COL12A1, TRMT5, RHOA, BRD4, OLA1, RSF1,
NAA38, BF110153, RAPGEF2, CTNS, SLC35E1, ALPI, ZNF271P, CDKN3, FHL1, ATP5MJ, STAMBPL1, TLE1, RBP7, 230344_X_AT, ATRX, GTF2H5, TLE2, FAM111B, LIN7C, SSR4, LYRM4, ERH, KPNB1, TUBA1B, FMC1,
TMSB15B, SNHG17, SORL1, AW139103, HIKESHI, KIF23, REEP5, SLC5A6, RNF7, MTLN, DDX6, RPL38, GAS5, TRAK2, ELOVL5, C22orf39, SEC11A, QTRT1, NPSR1-AS1, ELOVL2, PFKM, PCIF1, AI280090, BTN2A2, SVBP,
AI827632, 235784_AT, HAUS5, RPL7A, ERBB4, TWF1, EFNA5, ARHGEF26, NRSN2, SACS-AS1, PSMD12, LOC283588, AL359595, AK000787, TUG1, NBEA, NDUFC1, MBLAC1, BC043200, BC020913, HMGN3, TAF3, CYCS, ID2, BE348318,
COX7B, CNIH4, AB033338, AKAP8, 228620_AT, AU147800, AU143882, ANKH, LATS1, 242717_AT, ZNF778, COA3, ITGAE, MED13L, PRPF40A, RAP1GAP2, SPCS3, AI936551, BC043271, INPP4B, LOC728730, RRM2, FEN1, SIGLEC7, TAOK1,
COX7A2, NSMCE4A, LOC100130938, NAGA, KIAA1217, COQ4, TRIQK, MAD2L1, ATP5ME, NPTN, PLAAT5, KIF20A, PXN-AS1, CEP70, SLC25A19, SIRT5, TRMT10C, BC039393, IVNS1ABP, TIMELESS, PLEKHF2, MCM6, NDUFB11, ABT1, TMT1A,
AA528157, LOC100507303, SNRPG, TASOR2, MEA1, ADPRM, TPD52, NFIC, H2AZ1, MAN1A1, MRPL42, TMEM106C, DSCR10, RPL7L1, BE220584, AK024956, NCR3, TATDN3, RIN3, RMI2, 242245_AT, ATP5MC2, WDR53, BC036442, AK8,
GEMIN6, STMP1, HINT1, EGR1, SULF1, H4C9, ABAT, AI652899, ANAPC10, UQCC2, RPS26, HIPK2, PCLAF, OR5L2, NPR2, AI367357, ICMT, TMEM126A, VMA12, DNAJC19, RHOT2, TNPO2, BC035326, UGGT1, RAB31,
TTL, USP5, LSM7, ASB4, ADRA1A, 243745_AT, LNPK, SCN9A, SRSF5, RPL23AP82, ATP6V1G3, AF119872, USP45, VBP1, TRPS1, BG542645, BF115793, RACK1, DTL, IER3IP1, AA861608, HMGB1, DEGS1, VASH2, AL832404,
YIPF6, NLRP13, COPS9, HCFC1R1, COXFA4, C21orf58, BNIP2, C12orf75, HEXIM1, CACNG6, IMMP1L, SRGAP2C, CDK1, FAM153A, MICOS10, AW242820, ID3, AI936863, SIGIRR, DUSP6, AI559696, ACTR6, CT83, SELENOW, LRRC37A3,
C14ORF181, CLASP1, ATP5MC1, C19orf33, CALM1, INO80B, LPAR1, RDH11, RAB26, TOMM20, DUS2, NCAPH, 229757_AT, PRKCB, ELAPOR1, AA824624, SUZ12, IFT56, DPY30, CENPU, MT2A, ACOT1, ACVR1B, NFKBIA, ZBTB20,
CISD1, BQ009051, CHMP2B, BC030108, MME, POFUT1, PRDM6, CKS2, MYLIP, BCAP29, TMF1, NETO1, TXNDC17, FAM224A, NDUFB9, PTBP1, BC041768, PBK, TOLLIP, CD44, RECQL4, JPX, ADAM10, UQCRQ, MSH6,
PDIA3, SERF2, SAMD4A, LOC100506870, LOC100507239, ARMCX6, ATP5MK, CYRIA, OVCA2
